Organism: Mus musculus
Source: Enrichr library Gene Perturbations from GEO
Set type: genes differentially expressed after knockdown, knockout, mutation or overexpression of the named gene
Resource: http://www.ncbi.nlm.nih.gov/geo/

Up-regulated or higher (270):
Abcg2, Abracl, Actn1, AF067061, Akap12, Akirin2, Alyreffm10, Amd1, Ampd2, Arid1a, Atad3a, Atf1, Atp5f1a, Atp5pb, Atp6ap2, Basp1, Bccip, Bptf, Btaf1, Ca2, Cacybp, Calcoco2, Capza1, Cbfb, Ccn2,
Cct4, Cct8, Ccz1, Cd24a, Cd81, Cdh1, Cdk8, Cdkn1c, Cetn3, Chchd10, Chordc1, Cnn3, Cox7a2, Cripto, Ctbp2, Cth, Ctnna1, Cttn, Cul4b, D7Ertd143e, Dars1, Dbi, Dcp2, Ddx1, Ddx17,
Ddx39a, Dek, Dhx15, Dhx9, Dnaja1, Dnajc7, Dnmt3b, Dnmt3l, Dppa2, Dynll1, Eef1b2, Eif1ad6, Eif2s1, Eif3e, Eif3f, Eif4a2, Eno1b, Erh, Ezh2, F2r, Farsb, Fasn, Fat1, Fen1, Fkbp1a,
Fkbp3, Fmnl2, Fscn1, Fus, Gapdh, Gars1, Gdi2, Gja1, Glud1, Gm10268, Gm10335, Gm12191, Gm12508, Gm19579, GM20253, Gm3150, GM3601, Gm4076, Gm6402, Gm6788, Got1, H2ac23, Hars1, Hat1, Hk2,
Hmgb2, Hmgn5, Hnrnpa1, Hnrnph2, Hnrnph3, Hnrnpk, Hnrnpu, Hpf1, Hsd17b12, Hspa5, Hspa8, Hspd1, Hsph1, Ifrd1, Igfbp2, Isyna1, Kars1, Kcnk1, Kdm2b, Klf9, Krt8, Lasp1, Lin28a, Lmnb1, LOC100044627,
LOC100503055, LOC100503721, LOC100504949, Lrrc58, Lrwd1, Lsm5, Mad2l1, Manf, Mat2b, Mcts1, Mdk, Mki67, Morc1, Morf4l1-ps1, Mrfap1, Mthfd1, Myadm, Myh9, Myl12a, Naf1, Ndufa1, Ndufa13, Ndufb11, Ndufc2, Nid2,
Nme2, Nodal, Nono, Nop10, Npm1, Npm3-ps1, Oat, Oaz1, Ooep, Pdia3, Phf5a, Piezo1, Pim2, Pkm, Plcg2, Pou3f1, Pou5f1, Ppp2r1a, Prdx1, Prrc2c, Psma2, Psma3, Psmc4, Psmc6, Psmd14,
Ptprf, Ran, Rap1b, Rbbp7, Rbis, Rbms1, Rbpms2, Rpl11, Rpl13a, Rpl14, Rpl15, Rpl17-ps10, Rpl17-ps9, Rpl22l1, Rpl23, Rpl23a, Rpl3, Rpl35, Rpl39, Rpl39l, Rpl5, Rpl6, Rpl7, Rpl9, Rps11,
Rps12, Rps13, Rps15a, Rps16-ps2, Rps17, Rps20, Rps21, Rps23, Rps24, Rps27a, Rps27l, Rps27rt, Rps28, Rps3a1, Rps4x, Rps8, Rrs1, Rtraf, Rybp, Sec23b, Selenop, Sem1, Set, Sinhcaf, Slc25a5,
Slc27a2, Slc2a1, Slc2a3, Sptan1, Srp54a, Srsf2, Srsf5, Sumo1, Taf13, Tagln, Tatdn2, Tbca, Tceal9, Tcfl5, Tdg, Tjp1, Tma7, Tmsb4x, Tpm1, Tpm4, Trim71, Trp53inp1, Tsr1, Tuba1a, Tuba1b,
Tubb2a-ps2, Ubb-ps, Ubc, Uba52, Uqcrb, Uqcrc1, Utp20, Vbp1, Vdac1, Vim, Wasf2, Washc5, Ybx3, Ythdf2, Ywhaq, Zfp979, Zfp982, Zic3, Zmat3, Zscan4a

Down-regulated or lower (330):
Mrps18b Ccnb1 Polr2g BC094435 Eif3g Suz12 Rps15 Srrt Vcp Chmp1a Pycr2 Rps9 Pak1ip1 Gclm Rabggtb Arpc4 Polr2f Fbl Eif2s3x Pcbp2 Rps10 Paics Csde1 Khdc3 Cdc34
Psmc5 Dynlt1a Serbp1 Exosc5 Atp5mc3 Impdh2 Bmp4 Psmb3 Crlf3 Mrpl2 Phb2 Rnaseh2a Myl6 Hmbs Gtf2e2 Atp5me Nifk Polr1c Tdh Fxyd6 Hsp90aa1 Senp3 Eif3b Supt5 LOC100047604
Snhg12 Gm17748 Snhg4 Bax Eef1d Fth1 Slc25a13 Ppp4c Parl Mtx1 Acadm ADSS Polr2c Cyc1 Arln Rnps1 Hmgb1 Gpx1 Exosc7 Ptges3 Capns1 Trh Spint2 Aldoa Pdap1
Stmp1 Prdx5 Zc3h18 Pfdn1 Polr2j Psmd7 Mt1 Chchd2 Mcm5 Atp5f1d Rpl31-ps17 Ubl3 Pa2g4 Snhg8 Zfp42 Rrp9 Tmem160 Hmgn1 Gm12481 Rplp2 Psmd8 H3c2 Aimp1 Snrpb Uchl3
Spp1 Pnp D8Ertd738e Ywhae Ppdpf Malat1 Calm2 Mrpl24 Rpl18 Sod1 Ruvbl1 Gm13430 Tars1 Rps3 Eif5a Pbdc1 Cox6b1 Pabpc1 Rangrf Prmt1 Cfap20 Ckb Mrpl45 Nutf2 Lsm7
Cst3 Clpp Snrpa1 Emc8 S100a6 Nhp2 Smu1 Tsen34 Gtf3a Gpx4 Ddb1 Mrps7 Srm Ftsj3 Tubb4b AU015836 Smc4 Usp10 Rhox6 Klf2 Ubald2 Gm8225 Csrp2 Wdr74 Apex1
Pus7 C1qbp Fbxo5 Rps6-ps4 Qdpr Gcsh Bex1 Nsun2 Polr2l Tmsb10 Rhox9 Ltv1 Arpc2 Psma4 Rpl10 Tubb2b Rpl12 Ruvbl2 Ssna1 Sumo3 Eif6 Sugt1 Rhox5 Csnk2b Dctn2
Llph Kpna2 Atg101 Hmces Ak2 Dancr Cd9 Rpl32 Tipin Banf1 Rpl36al Rpl36a Mt2 Uqcrh Ciao1 Gm2710 Uqcr11 Ifitm2 Timm13 Mrpl15 Clns1a Nap1l4 Pttg1 Emg1 Mkrn1 Birc5
Ccnl1 Cox4i1 Sf3b5 Glul Rad51 Nedd4 Atp5mj Mrpl22 Akr1a1 Ube2a Morf4l2 Akr1b1 Ppia Psmb6 Mat2a Cct5 Ndufb5 Fblim1 Ccnb2 Psmb7 Snrpd2 Ctcf Eif3i U2af1 Eif3d
Cdk1 Odc1 Atic Rplp1 Mreg Celf1 Lsm4 Pcna Nsfl1c H2bc22 Btf3 Rpl36 Mrto4 Ptma Smdt1 Actb Cfl1 Pmm1 Ldha Ppib Hint1 Rfc5 Macroh2a1 Rpl35a Fabp3
Cotl1 Atp5f1b Mrps24 Nudcd2 Hypk Rpl18a Cox6a1 Rpl28 Mdh2 Slc25a4 Ppa1 Timm23 Psmc3 Eif3k Utp4 Bex3 Dppa3 Selenoh Glrx5 Psmg1 Rps18-ps6 Galk1 Timm8a1 Gm5805 P4hb
Lamp1 Glyr1 Rps6-ps2 Rps19 Dad1 Ifitm1 Dctpp1 Cct3 Rpa2 Lsm3 Denr Cldn4 Psmb4 Rps14 Gstp1 Gsta4 Psmc2 Ndufa6 Ubxn1 Rpl13 Pdcd5 Matr3 Tbcb Rbm3 Tcp1
Snu13 Pgk1 Crip1 Nubp2 Ppp1ca Aamp Aprt Aimp2 Psmb2 Ube2c Krt42 Mrps35 Snord47 Znhit6 Snhg3 Gm16374 Polr2i Hsp90ab1 Bzw2 Mrps21 Mrpl12 Rpl8 Ly6a Rpl38 Jade1
Ap2s1 Atp5mc2 Arglu1 Magoh

Set: Ubr5 KD mouse GSE39771 sample 1760
Study: GSE39771
